Gene list: PCOLCE
Species: Homo sapiens
Database: Harmonizome dataset CM4AI KOLF21J CRISPRi Gene Perturbation Atlas
Description: procollagen C-endopeptidase enhancer. Fibrillar collagen types I-III are synthesized as precursor molecules known as procollagens. These precursors contain amino- and carboxyl-terminal peptide extensions known as N- and C-propeptides, respectively, which are cleaved, upon secretion of procollagen from the cell, to yield the mature triple helical, highly structured fibrils. This gene encodes a glycoprotein which binds and drives the enzymatic cleavage of type I procollagen and heightens C-proteinase activity. [provided by RefSeq, Jul 2008] (NCBI Entrez Gene Database, 5118)
Set type: gene perturbation
Association: gene-gene perturbation associations by differential expression of gene A following perturbation of gene B
Measurement: gene expression by RNA-seq

Increased expression (272):
KCNIP3, PSG9, NGEF, LVRN, MESP1, CMTM2, OPRL1, KLK15, ARHGDIG, MTMR11, IFIH1, BRINP3, NR1I3, STAB2, OR56A4, KIF19, VWC2L, SMCO2, CATSPERZ, RIBC1, MMP12, TTLL13, RNASE1, UBE2E2, SLC38A10,
COPS6, TRIM77, BSND, ANKRD34A, RAPSN, ANKRD22, MYOM3, SH2D6, MTTP, PTH2, PNMA5, TMEM176B, DMRTC1B, ASB10, KRT23, MFAP5, C9orf152, GLRA3, GAD2, SPAG6, DHRS9, OR6J1, CNDP1, DDX53, ERAP2,
CCDC87, CCDC83, RNF39, RPEL1, TMC3, RGPD3, CRH, CRX, ANKK1, MUC22, TREML2, BMP3, MYO16, TSHZ1, KRTAP4-1, GNLY, C20orf204, OR52E5, GCSAM, ATP4B, HTR3B, PRDM7, CNTN6, DYNAP, OR2D2,
CIMIP4, PPP2CA, VCX3A, GRAP, TMEM40, CCDC198, CCN6, TCIM, SPATS1, MCHR2, CMA1, PNLIPRP1, PDF, TMPRSS6, UGT1A10, TREX2, SH3TC1, NHLRC4, HMGCLL1, COL20A1, CD6, ZACN, NKAPL, DNAJC5B, SLC6A2,
CARD18, CDH5, AKAP14, TRH, TMPRSS11F, CCDC116, MSX1, ANXA10, GAS7, THPO, TUBA3D, PTPRB, ZNF436, ATP13A5, ISM2, HBA2, PIGZ, LIPH, NR2F2, PLA2G4D, CLRN1, KRT222, FAM163B, RNASE10, BPIFB1,
GOLGA6A, RSPH10B, C2CD4B, PCDHGA4, BAHCC1, RSPH10B2, EFCAB8, CDC20B, C17orf107, APOC2, TIGIT, CCDC154, KCNK9, AKR1B15, RSAD2, GRIN1, EDN3, CEBPE, HPSE2, DSC1, MOBP, SLC25A34, TSPAN19, PCDHAC1, ETV3L,
SFTA2, EOMES, SLC18A3, EVI2A, GOLGA8K, HMGB4, SOSTDC1, ADGRD1, CHI3L1, C6orf15, PPP1R14D, GRIN3B, FBXO40, IGF2, PRPH, LENEP, ITGB7, MORN5, GCNT3, CD8A, GPR176, PDCD1, ADAM20, PF4V1, TMIGD3,
WDFY4, SDSL, ALOX15B, C9orf50, PTPN7, FOXP3, LPAR5, SEC31A, PRAP1, ACKR1, COL22A1, MAGEB17, ZPLD1, FCN3, DCST1, ANXA2R, NUTM2D, TMEM150B, ZC2HC1B, IRX5, KIF12, FRS3, NCLN, SIK1, EPHX3,
C5AR2, BLTP3B, OGDHL, PRDM10, BUB1, PTPRN2, EIF3B, TUBB4B, CCL25, MUSK, KPNA2, SLC36A2, HJV, PTER, THAP9, ITPRIPL1, COPZ1, TMEM86A, YY2, NOX3, TEAD2, ZP3, BAG6, PSMD13, ARFGAP3,
CDKN1C, WDR6, MTRF1L, PRKAB1, SBF1, RBM45, ABCC5, IQSEC3, PTBP2, YPEL5, SCYL2, HNRNPL, ANAPC1, UQCRC1, WDTC1, ZFP91, RABGGTB, TOGARAM1, DYRK1B, GABARAPL2, CETN2, DEPTOR, POLD4, LPAR2, PNMA2,
MAPDA, LRRC8C, FASTK, CNMD, C8orf82, ZNF174, TEDC1, ZFYVE9, FAM162B, CCDC86, ZNF45, B3GALT4, OSBPL2, DRICH1, CFAP73, TMEM107, BCS1L, HDAC10, NET1, TMEM87A, FN1, LNPEP

Decreased expression (112):
ELMOD3, IFI27, SLC4A7, KCNK17, OR2A42, TMCC2, DNAJC28, MAPK15, PCDHB13, ZNF175, GAR1, SRSF2, KLRB1, NDFIP1, S1PR2, PDE4A, RGS7, CBARP, NPY, ARL9, ZNF324B, TTPAL, BARX1, IL12RB1, ACRBP,
ABO, CCER2, LTA4H, WNK4, MYOZ2, SERF1A, TNFSF13, GABRA4, OR1F1, FAM3D, ESR1, DUSP13B, CSRP2, AKR7L, SACK1A, OR2A12, RSPH6A, TNNI1, OSGIN1, NME5, FXYD2, IFITM10, CNR2, ABLIM3, ARHGAP40,
PDCD1LG2, TRPM2, PARP15, PIH1D2, BHLHA15, KCNA6, CCDC158, PRSS50, OSTC, LRTM1, GRSF1, GPR19, RASSF6, CSPG4, CAMK1, ABT1, BZW2, GPR143, SMARCA4, MIEN1, CCDC178, FAM181B, GABBR1, RRP1B, PACRG,
SSUH2, BANF1, METTL24, MRPL4, GOLT1A, FAM111B, LOXL1, ZNF587, QSOX1, RBM42, HMGCL, DGCR2, TGFB2, CAPN2, KCNJ13, OXSM, DNAJC10, ACER3, SNRPB2, MAPRE2, EID3, CHRNB2, RPL35A, TMEM141, UNC93B1,
SRSF12, SPTSSA, SHOC2, POLR3C, NOL4L, PLEKHA5, RDH12, DHDH, KIF13B, PLEKHA1, LMCD1, SNAP25
